Organism: Homo sapiens
Source: Enrichr library LINCS L1000 Chem Pert
Set type: genes differentially expressed after treatment with a drug or compound
Resource: https://clue.io/

Up-regulated or higher (44):
- ACAT2 (acetyl-CoA acetyltransferase 2)
- ADIPOR1 (adiponectin receptor 1)
- ANGEL2 (angel homolog 2)
- APMAP (adipocyte plasma membrane associated protein)
- ATP6AP2 (ATPase H+ transporting accessory protein 2)
- ATP6V0A1 (ATPase H+ transporting V0 subunit a1)
- AURKA (aurora kinase A)
- BCL6 (BCL6 transcription repressor)
- C11orf71 (chromosome 11 open reading frame 71)
- C1QA (complement C1q A chain)
- CAPN10 (calpain 10)
- CCND1 (cyclin D1)
- CDKN2A (cyclin dependent kinase inhibitor 2A)
- CLDN18 (claudin 18)
- COPS7B (COP9 signalosome subunit 7B)
- CYP39A1 (cytochrome P450 family 39 subfamily A member 1)
- DCAF11 (DDB1 and CUL4 associated factor 11)
- DUSP6 (dual specificity phosphatase 6)
- DYNC1LI2 (dynein cytoplasmic 1 light intermediate chain 2)
- EDEM3 (ER degradation enhancing alpha-mannosidase like protein 3)
- EPS8L1 (EPS8 signaling adaptor L1)
- ERBB2 (erb-b2 receptor tyrosine kinase 2)
- ETV2 (ETS variant transcription factor 2)
- FNDC3B (fibronectin type III domain containing 3B)
- HLA-DRA (major histocompatibility complex, class II, DR alpha)
- IDH2 (isocitrate dehydrogenase (NADP(+)) 2)
- IFT122 (intraflagellar transport 122)
- KDM6A (lysine demethylase 6A)
- LEPR (leptin receptor)
- LMF2 (lipase maturation factor 2)
- NABP1 (nucleic acid binding protein 1)
- NEU2 (neuraminidase 2)
- NPHS1 (NPHS1 adhesion molecule, nephrin)
- NPM1 (nucleophosmin 1)
- NPM3 (nucleophosmin/nucleoplasmin 3)
- PNP (purine nucleoside phosphorylase)
- PSMG1 (proteasome assembly chaperone 1)
- PTGES (prostaglandin E synthase)
- SKP1 (S-phase kinase associated protein 1)
- SMC1A (structural maintenance of chromosomes 1A)
- STUM (stum, mechanosensory transduction mediator homolog)
- TCP11L1 (t-complex 11 like 1)
- TMEM230 (transmembrane protein 230)
- ZNF492 (zinc finger protein 492)

Down-regulated or lower (41):
ACTR5, AKT1, ALMS1, ARHGAP33, ARIH2, ATP6V1D, BABAM2, BLTP1, BTC, C1orf56, CD47, CLDN7, COMT, CTSD, DMAC2L, EED, EIF1, ELF5, EPHB1, EPRS1, ETF1, GNPDA1, HBB, IKBKB, ITSN1,
JMJD6, KIFBP, KNL1, KYAT3, MYBL2, NUDT21, PCLAF, PCM1, POLG2, SHC1, SMAD3, SMNDC1, STAT5B, TMEM267, TOX4, TRIM2

Gene list: CPC014 PC3 24H-BRD-K64857848-10.0
